Set: NUP88
Species: Homo sapiens
Database: Harmonizome dataset CM4AI KOLF21J CRISPRi Gene Perturbation Atlas
Description: nucleoporin 88kDa. The nuclear pore complex is a massive structure that extends across the nuclear envelope, forming a gateway that regulates the flow of macromolecules between the nucleus and the cytoplasm. Nucleoporins, a family of 50 to 100 proteins, are the main components of the nuclear pore complex in eukaryotic cells. The protein encoded by this gene belongs to the nucleoporin family and is associated with the oncogenic nucleoporin CAN/Nup214 in a dynamic subcomplex. This protein is also overexpressed in a large number of malignant neoplasms and precancerous dysplasias. [provided by RefSeq, Jul 2008] (NCBI Entrez Gene Database, 4927)
Set type: gene perturbation
Association: gene-gene perturbation associations by differential expression of gene A following perturbation of gene B
Measurement: gene expression by RNA-seq

Increased expression (309):
ID2, FBXO44, DUSP4, TNK1, IL15RA, IZUMO2, CYLD, PLAT, RELL2, MN1, APOBEC3B, PDLIM4, SMCO2, PABPC5, KREMEN1, PLA2G15, CDKL2, CASP10, IGSF5, HSPA12B, CNTNAP3B, PIP4P1, IFI35, ZP3, MBTPS2,
CDC42EP2, SMCR8, FGF20, PLEKHG1, LDHB, ZNF287, BOLL, ACSM3, RIN1, BMAL1, YDJC, RILPL2, DNAJC4, OGDHL, ZC3H12A, RNF215, PRPF19, GATAD1, MBNL1, PAQR9, SENP6, UBAP1L, CD40, KCTD18, MAN1B1,
ACTR1B, DDIT4L, TP73, GPR162, SLC26A7, GSG1, TSC22D4, SIK1, ZNF792, E4F1, SLC5A9, GUCY2F, SERPINF2, BTN3A2, OXCT2, GPR183, MOGAT3, TJP1, ZFAT, USP50, UBE2H, CRY2, OTUD6A, GSTM4, PKD1L3,
PKD1L1, COL8A1, PPP1R1B, P4HA2, TPST1, HNRNPA1L2, TCL1B, MAP7D2, SSTR2, THAP5, FBLN5, ZNF668, ZNF182, LYST, VAMP4, ZNF461, MID1, GYPE, AIFM3, CYB5R1, SLC60A1, TMOD2, KY, SAPCD1, ST6GALNAC4,
CAPN9, HTRA3, TAF9B, COMMD8, PRPF40B, STAC2, CST3, WDR93, ZNF688, PLPP6, BORCS6, TMEM278, CHD9NB, LOC124900467, PNMA8C, ZNG1F, UPK3BL1, CFAP100, BRME1, TMEM35A, CRYZL2P-SEC16B, H4C1, SEPTIN4, RAMAC, SLC35A5,
GDF5, KRTDAP, ST8SIA3, GUCA1B, SPAG17, C7orf78, KLHL32, AKAP5, PIGO, TMEM145, SIX5, ATP6V0E2, MEI4, CFAP70, DDX43, ACOT6, CP, GSTK1, FOXI3, LENG1, SLC12A1, SEMA3D, FAS, ADGRG1, SLC22A25,
MEDAG, HMCN1, INO80B, SNX21, INHBE, BCHE, TMIGD3, AARSD1, ZNF548, FBP2, SH2D4B, CLEC4D, CBX4, HSD17B6, APBB3, CCDC22, FAM209B, DRD2, SHISA4, CCDC184, DSE, AQP3, ZNF546, LCT, PRSS51,
CIDEA, COL11A2, CMTM2, KCNC3, DCAF12L1, WFIKKN1, MORC1, NPIPB15, DPEP3, MARCKS, SEMG1, MR1, GRIN1, SNCB, KLK13, LRP2BP, SLC38A8, GNMT, PSG9, LYPD3, TRIM9, ANAPC2, WDR13, DAGLA, ADCY10,
GAS2L1, FAM151A, FAM151B, PCSK4, C10orf105, SCN1B, UBXN11, DAW1, ZNF335, CFAP47, LRP3, ITGB4, PSMB9, CD200R1, EPHA3, RASL11B, KBTBD4, GDPD2, EPOR, USP18, FERMT3, ATP10D, SORBS2, NWD1, IDNK,
TMC3, HIGD1B, RHOU, RSPH3, CEBPD, PSD4, RSPH1, ZBBX, NLRP7, POLM, KISS1R, DHRS1, DSCAM, ANKRD44, ZNF763, NPB, BTBD17, RNF39, CYSRT1, PVALB, MYL7, C2orf76, ETV3, TMEM81, RARRES1,
KCNE3, LY6G5C, PHEX, FES, TMEM140, TRDN, COL5A2, ITPKB, MAN2B2, STARD10, MCU, CR1, ZNF691, GABPB2, GRIN2C, LAG3, RASSF9, HLA-DRB1, GPRC5C, ANGPTL3, HOMEZ, C22orf23, NCCRP1, RBX1, NRG3,
SUCLA2, TSPAN6, LRRC69, HSPA9, LCTL, AGGF1, JKAMP, TMEM131, DPAGT1, TRIP4, MTIF2, LRRN2, TTL, MAP1S, FUT9, SAR1B, RNF169, MPHOSPH10, MTARC1, WDHD1, CCNJL, PDE6B, SHLD3, C1orf56, MYOCD,
NAIF1, ZNF419, B3GALT4, TM2D1, ARHGAP45, STPG2, SLC39A13, TTC19, ITGB1BP1

Decreased expression (174):
SHROOM2, SS18L1, RUSC1, NSUN5, ATP8B1, MARVELD3, DUS1L, SH2D4A, ZNF681, CHM, NHLRC2, B3GALNT2, SLC1A1, ACBD5, MICALL1, CACNA1C, AP1S3, POU3F1, CCDC122, RRP1, NDFIP2, FAM216A, ERLIN2, KCNK12, TNFAIP8L2-SCNM1,
RUFY2, ANO5, DLL3, CLIP2, PLRG1, TFB2M, AUNIP, LAMB1, NRARP, SAAL1, TMEM35B, SEPTIN8, UTP3, CCDC15, MBD1, NIN, ANKH, RGS12, BABAM2, ZMYM2, RAB3C, PIP5K1C, PAK1IP1, LSM14A, EML2,
ZNF552, SYNGR3, MRPL24, ZBTB33, TOB1, PPP1R2, RALGAPA2, CXCL5, RHD, EPM2A, AMD1, QPCTL, FTO, PHLDB3, SYT16, GVQW3, USP45, PHF2, SLC1A6, PKD2L2, MOSPD1, SDR39U1, MCUB, BAK1, GSS,
S1PR3, OCEL1, DMGDH, DYRK1B, LRRTM3, ADHFE1, SEMA6C, MTRF1L, SWT1, DUSP5, PARK7, ZFTA, CUEDC2, LOC730098, PHF21B, CHRM3, NDUFAF4, NDUFAF1, CTSZ, CCDC167, CDIP1, TWF2, CHST14, CNPPD1, TIGD5,
SLC52A2, SERINC3, TCP10L, ZKSCAN4, TEAD3, NRDE2, RGS2, GMIP, SYT1, DHRS4, DGKE, EXOC1, CENPL, RAVER2, DCHS1, SRRM3, BORA, KIF1B, RNF170, ADCY8, ANXA7, NUMBL, LIN54, HES1, NATD1,
NUP62CL, HNRNPH1, STX1B, MARS1, FSBP, POU5F1B, ZBTB4, PODXL2, PLEKHH2, FAAH2, ASPHD2, AGPAT2, GTF3C1, PTGFRN, HIP1, CUL1, QKI, TSR2, RABEPK, ISCA2, MLEC, NPHP4, MACROH2A1, CHSY3, KCNIP4,
EXD2, GCNT1, TZMP1, PLPPR5, POU2F2, CAPN15, KDF1, NTNG1, JAM2, GLYATL1, SYVN1, NOX4, RNF139, SELENOP, FBXL5, BUD13, HMOX2, DEXI, SNX33, NR1H2, METTL17, CAMK2D, FIP1L1, AVEN
